GSE178340 7 V 9 CARFILZOMIB HUMAN
Homo sapiens, Enrichr library RummaGEO DrugPerturbations 2025

Study: GSE178340
Set type: genes differentially expressed after treatment with a drug or compound
Resource: https://rummageo.com/

Up-regulated or higher (11):
CLEC4E, ITGB7, MYC, NUP210, PGLYRP3, SDC1, SPARCL1, STC2, STMND1, STPG2, TPO

Down-regulated or lower (934):
MGAM2, IGF2BP2, FZD6, KPNA2, PMEPA1, PCDH1, BMPR1A, NUP98, CAPN13, TLN1, ECT2, TBL1XR1, PBXIP1, TCAF1, LDHA, NDE1, CDK2, KLF6, CDCA8, ARF6, PRPS2, UXT, PRR14, KLHL42, ZC3H18,
GNPTAB, BTG1, DR1, DHX15, PTPN18, POGLUT3, NUCKS1, FANCI, TEC, PTK2B, DOT1L, KIAA0930, STK4, ASF1B, SYNM, GFPT1, CCSAP, DLGAP5, ARID5B, ASAP2, MCM8, PKP4, BUB1, MAL2, HMGB1,
ARHGAP11A, TXNDC5, TCF7L2, RALY, TACC1, KIF11, CDK5RAP2, GGH, KIF4A, H2AZ1, PAFAH1B3, DNA2, TUBB, SPCS2, DPY19L1, CBX5, MCMBP, TCFL5, CD28, KIF22, SEL1L, TMUB1, GAS6, DUT, ANLN,
DEPTOR, LMO4, MSH2, BARD1, MAP4K1, CKAP2, TMOD3, PPP1R16B, UBE3A, TMEM106C, ITM2C, RRBP1, SLC6A8, WDR90, ARHGAP33, TFDP1, GJB2, MCM7, MOB1A, CENPQ, TENT4A, CALHM5, NSD2, DPF3, RECQL,
NUSAP1, TGOLN2, CCDC190, MAN2A1, HSPA12A, OSBPL1A, E2F8, STT3B, CKAP4, RBBP7, CTDSP2, OIP5, DDAH1, DSCC1, PLXNC1, ZNF367, MPHOSPH9, TYMS, RASGRP3, SPRING1, MALT1, FBXL3, SLFN11, CD59, SEPTIN7,
ARHGAP26, RAPGEF2, ADA, STK38L, TIAM1, SRGAP2, PSIP1, FEM1B, BCAP29, MAP2K6, NOTCH1, SMARCE1, CCNA2, CCDC14, CENPH, ETS1, TUBB4B, POLK, HMGN1, ZDHHC20, NASP, ZNF704, HNRNPD, RUBCN, GPRC5D,
ACTG1, TACC3, SMARCA4, KANK2, LPGAT1, HBD, SPINT1, TMPRSS15, SRC, SPTB, TNFAIP3, TMSB10, DPYSL2, FKBP5, CD109, ADCK2, SMC5, WBP11, AKNA, PHF19, SPC25, EMB, PATL1, OBI1, CALM1,
SYNE3, WLS, RDX, HHEX, SPATS2L, FEZF1, CIITA, ZNF107, TOM1L1, RGS1, DUSP7, TMSB4X, SCARB2, PCP4, PDXK, CHAF1B, DAZAP2, LMO7, XRCC2, MCM6, PRKCA, LRRC8C, MAPK13, EIF4G1, ANKLE2,
CCDC50, RBL1, RIMBP3B, RAB27A, CAMK2D, RRM1, PER2, F11R, SKA3, TBCD, SRP9, WSCD1, ID2, NCAPH, MIS18A, FAT1, GYS1, GLDC, SYPL1, MYO5C, AP3D1, SLC4A2, PARP8, CDCA2, HEMGN,
CREG1, ZNF215, JCHAIN, ITSN1, IQGAP1, FANCG, JARID2, BUB1B, CYTH3, MCM3, RAP2B, LUZP1, KIFC2, SLCO4A1, WDFY3, MIB1, PEA15, CTNNAL1, H2AZ2, MARCKS, DTL, PBRM1, TAF9B, GAS2, LPIN2,
UBA6, KIF20A, UPF3A, IAH1, KIFC1, UGT2B17, NEGR1, MIA3, CENPS-CORT, HNRNPUL1, FLOT2, KHK, ANKRD33B, MYO9B, NIN, PDE3B, ITPR3, NEURL1, BDH1, CLIC1, MYL12A, CBFB, MSI2, TDRD7, USP1,
CCR1, KIF23, ARHGEF11, KSR2, SGO2, SHCBP1, TCF7L1, UACA, ZNF275, RGCC, KIF1C, SEPHS1, DSPP, LSM11, RECQL4, STBD1, WEE1, VANGL1, RHOBTB2, EPB41L1, SAP30BP, LPCAT4, CCDC134, TOP6BL, CMKLR1,
FNDC9, CAP1, SMC1A, MFSD6, SEPTIN6, EMP2, RAPH1, NR3C1, TBL1X, BMP8B, NUMA1, ZWINT, PIGS, RRM2, TOP3A, TJP2, NELFB, TRIP13, ZNF695, STARD5, TAF15, LAMA5, NUP58, DOCK4, SPATA20,
UNG, CD48, GTSE1, TIMP2, TOR3A, HNRNPUL2, CCND2, HDGF, NRBP2, PRKDC, MCM4, NUP107, OGFRL1, STK17B, FZD2, PHF10, INPP5F, SPCS3, TNFAIP8, MCM10, MTMR10, GABPA, SLF2, TJP1, DNAJC10,
HOMER1, TGFBR2, NIPA1, NT5C1A, CENPE, TPI1, NNT, FAM111A, UNC93B1, STK39, SMC3, CDC45, ZDHHC2, INCENP, RNASEH2A, RASSF4, SBF1, TEAD1, HELLS, SUV39H2, PKN2, POLE, TMEM131, CENPB, SYK,
CD9, CSE1L, CPSF7, HIPK1, NCAPG, CENPW, SVIP, LPCAT1, EIF4A2, NUDT21, CENPI, CALM3, TP53INP1, ZNF217, KIF15, DENND2B, CAV2, MARCHF6, DDX5, KCNH8, GINS3, DENND3, ANP32B, HAT1, BRCA1,
ADGRV1, SLC25A15, PRKCE, KCNQ3, CYFIP1, SMARCC2, RCAN2, GNB4, RND3, NOM1, HMGXB4, PRC1, POLD3, TTLL10, HCFC1, CDCA5, SELENON, SYNGAP1, RB1, REEP1, CABIN1, C1orf198, DGCR8, GOLGA8H, WDR1,
EML6, MCU, CENPF, ADI1, PBK, LRIG1, LMNB1, DEPDC1, MACC1, SESTD1, PRRC2C, FN1, CRIM1, ZFP36L2, RAD21, BTBD3, SP3, SPTAN1, ITGA8, ERI1, IGSF11, WDR76, PCNT, ANO10, GRK2,
KCNJ11, ATP8B2, BCL9L, U2AF2, FOXRED2, ACTL6A, FAXC, APP, S100A10, AHNAK, ADCY1, DSEL, CHEK1, CCDC93, RCBTB2, H2AX, TIMP1, LAMP5, CDCA7L, ST3GAL6, ESYT2, DDX17, DYNC2I2, SHMT1, MYO1D,
PLXNA3, CIC, DNAJC9, PTMA, ERP44, HLA-E, GMPS, LSR, SEMA4A, CRELD2, HNRNPA2B1, C21orf58, KLHL5, DIPK2A, DCP2, SELPLG, FNIP2, JPT2, DIAPH1, HMCES, IL17RD, U2AF1, ANKRD52, TCIRG1, DOCK2,
HSD17B4, CRYL1, PTBP3, ARL6IP1, SF3B4, MYBL2, FZD7, HNRNPA0, CXCL10, TOP2A, CITED2, FAM111B, ALCAM, PLEKHA5, SRRM2, OTX2, ENO2, ACOT7, ICMT, RNASE1, ERC1, TMX1, POLR1A, POLA2, CAV1,
PTPRD, SATB1, CCP110, MORC1, TMEM184B, GYG1, SCML1, ASPM, ALMS1, STAT6, RBM47, ADAM10, HS6ST1, CENPU, RANBP1, RALGPS1, MAD2L1, PCBP4, HMGB3, CEP162, STOX1, GPRIN3, ITPRID2, GNAI1, CKAP2L,
SACS, BMAL2, VMAC, MYH9, ANO6, TRAM2, FRMD6, ITGB1, LCORL, RAB11FIP1, NTM, CCL3, PRKD1, TLCD4, SLC44A1, VRK1, NPR2, WWC1, SPTBN1, PTPRG, RAB27B, GLMP, PROX1, ERO1A, HPS3,
ITGB8, CAPN1, LSM14B, DNAJC13, PDE4DIP, MSH6, C21orf91, PTBP1, PRRC2A, DSE, IL6ST, HACD2, RDM1, KHSRP, SPRED1, CCNF, SEPTIN8, STRIP2, SH3PXD2A, CHAF1A, BRCA2, MKI67, SHTN1, PKM, RGS2,
MCUB, PBX2, MAPK7, NAMPT, ATAD5, MAGEC3, MYO19, ADM, IQGAP3, TPM4, NSD3, SOWAHC, SEPTIN11, SAE1, PVR, MYO5B, SLC12A7, RAP1B, GPATCH11, QPCT, PCNA, CBLN2, CLEC7A, RAVER2, FOXO3,
AUTS2, CADM1, MTSS1, CFH, POC1A, POLA1, DAPK1, CIP2A, PLXNA1, MAP3K3, FANCB, MFSD2A, TCF19, TP73, MXD3, FUS, MYL6, SH3KBP1, ARHGAP18, FARP1, EZH2, MAN2B2, SPARC, RPS6KA4, DUSP4,
WIPF1, PGP, PLK2, SPINK2, MCM5, MELK, SLC20A1, CKAP5, PDIA4, CHTF18, PFKL, ANKRD10, TONSL, PAQR4, DONSON, GPRIN1, ZNF678, ADAMTS15, TMOD1, CSF2RB, RAB36, ABI1, NUP188, AIF1L, SRSF10,
ESCO2, RAPGEF5, SLC1A4, DEK, ZNF518A, NUP205, RACGAP1, TMEM144, SUMO2, GEN1, GTF2A1, YWHAH, JAK3, USP13, LARGE1, CARHSP1, SNRPF, RUSC1, STK32C, ST8SIA2, SRGAP2B, P2RY10, TMED8, FAM107B, FCHO2,
CHSY1, ZNF521, IPO9, SFT2D2, GINS1, RFC2, HMGN2, LDLRAD4, WDHD1, SLFN13, SEPTIN10, FXYD5, CTHRC1, AMOTL1, ELOVL2, JADE3, NCAPD2, LENG8, PCM1, HIVEP1, SKA2, KNL1, SGK1, CD63, HNRNPAB,
ROCK2, KBTBD8, HPSE, PHF2, CRTAP, UBE2C, PLCG1, CLSPN, TRIP10, SFMBT2, CSNK1E, JCAD, CD44, SLBP, NCAPD3, EVC, TSPAN7, SLC35F1, TPX2, SPRED2, TEX15, RAD51AP1, HLA-DRA, SPAG5, PRKD3,
PLK4, RAB11FIP3, KNSTRN, IL6R, KCNQ1, LMNB2, TIMELESS, SLAIN1, ARID5A, NFKBID, AP2A1, FEN1, DMXL2, TLR7, SEL1L3, CREBBP, TPRN, TOP1, CNTN1, WNT10A, PDPK1, PIK3R3, SGO1, MCC, CELF2,
ARID2, DENND1C, GINS4, NAV2, GLUL, RFWD3, SPC24, ANKRD12, TMCC3, CRTAC1, HMGB2, BRIP1, PAG1, GOLGA8A, CDC6, TUBA1B, UBXN2A, NPNT, RBM17, CEP78, TOPBP1, ARGLU1, MMS22L, ZWILCH, DDX39B,
SUB1, ARHGAP19, XPO1, MAP7, HNRNPF, SAMD5, MAN1C1, PTPN12, FOXM1, CLN6, TAOK2, NUF2, ESPL1, FOXP4, MTUS1, TEX9, POTEF, TMEM14A, E2F7, PCLAF, ATP1A4, EXO1, HLTF, CDK1, RASAL2,
HRH2, TP53, MTCL1, RBFOX2, SUZ12, DENND11, DCBLD1, PAXIP1, SEMA5A, ARHGDIA, STMN1, SESN1, MYH10, HP1BP3, SSBP2, TPM3, PDIA6, NUP50, ARHGAP31, DHFR, FKBP9, MGAT5, HOOK1, ANXA5, BLM,
EEF1D, ADA2, KLF11, PALD1, IQGAP2, STIL, RAB33B, KIFBP, GOLT1B, ATAD2, GPX4, PPP1CA, KIAA1549L, DCK, ABCB10, ATP8A1, MDC1, ACTN4, SOX2, SNRNP70, MEF2C, YY1, CCNE1, BDP1, EPB41L2,
MAP4K4, ITGB4, TMPO, SULF1, HBEGF, RAB3IP, KIF14, MOGAT1, SLC38A2, MMUT, PNRC2, SRSF4, COL1A1, NUP160, VIM, ARHGAP6, PRR12, STAT4, GRIK4, SH3BP5, NEMP1, UHRF1, BASP1, NFE2L3, TENT5C,
ST14, KMT2E, FIGNL1, ENHO, ARL13B, DNAJC3, RAB3B, H3-3B, GALNT15, NADK2, SLAMF7, OR5A1, SORT1, KIF20B, STAT2, TICRR, KCTD3, STRBP, BCL2L1, ST6GAL1, RCAN3, PDS5B, GAS2L3, EDEM1, IRF4,
ODF2, GPRASP1, HERPUD1, CNTRL, IVNS1ABP, FBH1, NCAPG2, CCM2, HSF2BP
